Pink1 KO mouse GSE60413 sample 2272
Mus musculus, Enrichr library Gene Perturbations from GEO

Study: GSE60413
Set type: genes differentially expressed after knockdown, knockout, mutation or overexpression of the named gene
Resource: http://www.ncbi.nlm.nih.gov/geo/

Up-regulated or higher (382):
1110006E14RIK 1200015M12Rik 1200016E24RIK 130004C03 1700007L15Rik 1700008F19Rik 1700056E22Rik 1700084J12Rik 1700093C20Rik 2010109K09Rik 2310079F09Rik 2810043O03Rik 2900006B11Rik 2900042A17Rik 2900064B18Rik 3100003L13Rik 3110035C09Rik 3110080O07Rik 3930401B19Rik 4833447P13Rik 4930435F18Rik 4930554G24Rik 4931430N09Rik 4933407L21Rik 5330406M23Rik
5330430B06Rik 5730409N24Rik 5830400J07Rik 5830431M20Rik 5930405F01Rik 6030422H21Rik 6030487A22Rik 6330417A16Rik 6430411K18Rik 6430598H11Rik 9030218A15Rik 9130002K18Rik 9430064K01Rik 9630002A11Rik A030001D16Rik A130064L14RIK A630035D09Rik A630057N01Rik AA409261 Abcc6 Acer2 Acrbp Actc1dt Adgrl4 Adm
AI195470 AI848615 Akr1b7 Angptl4 Apoc1 Apold1 Arg1 Arhgap44 Arhgap8 Arrdc2 Atoh7 AU020206 AU021760 AU023617 AU042950 AW112010 AW555355 B2m B830012L14Rik B930025B16Rik Bambi Baz1a Bbof1 BC023969 BC028789
BC030307 BC064078 Bcl6 Bdnf Bpnt1 C030046G05 C130068B02Rik C130078N14 C130090I23Rik C1qa C1qc C1ql2 C3 C630050I24Rik C77097 C77798 C80258 C80998 Ca4 Cbln1os Ccdc116 Ccdc117 Ccl6 Ccl8 Ccn2
Ccnb2 Cd3d Cd3g Cd5l Cd74 Cdc6 Cdkn1a Cdr1os Cebpd Celf6 Ch25h Chil3 Cks2 Clec7a Cnmd Col17a1 Coq10b Cpt1b Creb5 Cry2 Csf2rb2 Ctla2a Ctla2b Ctss Cxcr4
Cyba Cyth4 D030020J04Rik D030041H20RIK D030059C06Rik D130062J21Rik D16Ertd6e D17H6S56E-5 D18ERTD232E D230019N24Rik D6Ertd160e D8Ertd56e Ddit4 Ddx4 Depp1 Dleu2 Dmkn Dnajb1 Dnase1l2 Drc1 Dsn1 Dusp1 Dusp14 Dusp16 Dusp4
Dusp5 Dusp6 DXErtd242e Dxz4 E230012J19Rik E2f7 E430024C06RIK Ear12 Ear4 Elac2 Entpd1 Eomes Erdr1x Esm1 Etnppl Etv5 F13a1 Fam240b Fbln5 Fbxo16 Fcer1g Fcgr3 Filip1l Fn1 Fos
Fosb Fosl2 Frmd6 Fzd1 Gabrr2 Gan Garin3 Gata3 Gbp2 Gbp2b Gbp3 Gbp6 Rgs16 Gdnf Gimap4 Gimap6 Gk5 Gm15472 GM19512 GM19575 Gm20346 Gm2090 Gm2223 Gm9648 Gnmt
Gpr3 Gvin1 Gzma H2-Q2 H2-Q6 H2-Q7 H2-T11-ps H2ac23 H2bc23 Hdhd5 Hmgcl Hmgcs2 Homer1 Hoxd4 Hpn Hsd3b2 Hsd3b7 Hspa1a Hspa1b Hspb1 Hspb6 Icam1 Icam2 Ifi202b Ifi44
Ifi47 Ifit1 Ifitm3 Ifrd1 Igtp Iigp1 Il17rb Il2rg Irag2 Irak3 Irf9 Irgm2 Islr Itgam Itih2 Katna1 Klf15 Klf2 Klf4 Klf6 Large2 Lat Lgals9 LOC100504898 LOC100505026
LOC381765 LOC552901 LOC552904 LOC552911 LOC553096 LOC665506 Ltbp2 Ly6a Mafg Map3k6 Mapk8ip1 Mcm6 Mdc1 Mfsd2a Mgp Mirg Mki67 Mobp Mrgpra4 Ms4a6b Mt1 Mt2 Mxi1 Myb Myl9
Nelfa Nfil3 Nfkbia Nnat Nos1 Npas4 Nr4a1 Nr4a2 Nr4a3 Odad2 Onecut2 Or5d47 Osmr Osr1 Otof Otub2 P4ha1 Parvg Pcdhgc4 Pdia4 Pdk4 Pecam1 Per1 Per2 Phyhd1
Pi4kb Pla2g5 Plac8 Pld4 Plin4 Plk3 Pmch Pnpla7 Psmb9 Ptpn4 Ptprc Ramp2 Rasip1 Rasl11a Rbm3 Rbm38 Retnla Rian Rnase2a Rnf125 Sap30 Sash3 Scart1 Sdf2l1 Serpina1c
Serpina3g Serpinb6b Serpine1 Sgk1 Siah2 Slc10a4-ps Slc22a22 Slc25a31 Slc43a3 Slc6a1 Slc6a19os Slfnlnc Smoc2 Snhg14 Speer4b Spmap2 Spry4 Spx Srgap1 Srrm4os Stat6 Sult1a1 Sytl1 Tac4 Tagln
Tcf7 Tdo2 Tekt5 Tex12 Tgfb3 Tgm2 Tgm4 Tgtp1 Tia1 Tlr1 Tm6sf2 Tmem45a Tmem67 Tmod4 Tnfsf9 Tnxb Top2a Tpm4 Trgv3 Trim66 Tsc22d3 Ttc36 Txnip Vwf Xlr3b
Xlr4c Rad51 Zbed4 Zfp503 Zfp58 Zmym1 Zmynd10

Down-regulated or lower (218):
Tceanc, Adrb1, GM19586, Stard7, Chst5, Obox6, 4632433K11Rik, Oc90, Slfn5os, Ripply2, Lrfn2, Ccl27al, 4931414P19Rik, Dlx1, Gm15867, Uox, Rspo1, Cbln2, Lactb, A430103D13Rik, Gm7536, Gpr61, Rnf225, Magel2, Pxylp1,
C77673, Asic4, Tnnt1, Rnf207, Tafa2, Extl1, Sstr2, Eno1, Flrt3, Alas2, A330084C13Rik, 2410124H12Rik, Ninj2, Gkn3, LOC100049077, Acr, B130065D12Rik, Bpifa3, Erich6b, Slc25a16, Gabra5, 7530414M10Rik, Sema4f, Zfp296, Or51b4,
Agmat, Tecta, Gh, S100a9, Meis2, Gm5891, Hpgd, Hapstr2, AA386476, Ankrd63, Pink1, Bco1, Sat2, Tarbp2, C79250, 4432414F05Rik, Cd70, Tigd3, Lgi4, Gm6756, Insig1, 4930588J15Rik, Gm13205, Nrip2, Gm9757,
Snapc5, Mageb3, Lipt1, Dnajb14, Prss12, 4930412B13Rik, Tnc, D12Ertd125e, Kcnc2, Dlx5, Nfe2l2, Lamp5, Pigo, Gata3os, 1110003F02Rik, Fxyd7, A430088P11Rik, Slc35d3, Ca9, Epha6, Degs2, Gm11772, 4833412E19Rik, Parp11, Hba-a2,
Tex15, Dok4, Dhrs7c, 5430402P08Rik, D3Wsu106e, 9630009C16, Hbb-b1, Doc2a, Prph, 1810009N02Rik, Anxa9, GM20249, Fut9, Tspan11, C230021G24Rik, 2610306M01Rik, Gpx2, AU022706, Parp16, Trdv2-2, Zfp9, 6330525I24Rik, Fabp7, Foxb2, BB211804,
B230117O15Rik, F5, Erc1, Clta, Slc4a5, Pnma1, Olig2, AU021001, Actl10, Foxi1, Ngp, Gm7367, Phgdh, 4930570G19Rik, Gm38457, AI465300, Krt33a, Glra2, Gm10401, Slc5a1, D5Buc30e, Zfand4, Ms4a10, Pmfbp1, Ppcs,
Tmem169, Col10a1, 4933424C08Rik, Neurl2, Atp4a, Vash2, Sbsn, S100a8, Defb11, Mup7, A130006I12Rik, Krt27, Bcdin3d, Dgkk, Hpgds, Htr5a, BC048562, 2810410P21Rik, Slx4, Zfp39, Galr1, Neudnr, Pomc, Myh3, Sycp1,
Zfp810, Gimap8, Wfdc15a, Gng4, Cd276, Cct8l1, Hba-a1, Nfkbie, Ccl27b, Nlrc3, AA986715, Ccdc71, Glra1, Zfp867, Hk2, Igfbp1, Trim13, Cep83os, Accsl, 4930429F24Rik, Grin3b, Gm9933, Cox4i2, Gm10643, Nlrp3,
Fthl17a, 4933424G06Rik, Cyp2e1, Cyp26a1, Cntn4, Prg3, Arhgap36, Defb9, Oosp2, Pirb, Gpr25, Efcab12, Alb, 3110021A11Rik, Kcnmb4os1, Cdhr1, B430105G09Rik, Catspere2
